# Larotrectinib_MIA PaCa-2

Organism: Homo sapiens
Source: Harmonizome dataset Tahoe Therapeutics Tahoe 100M Perturbation Atlas
Set type: drug perturbation
Association: gene-drug perturbation associations by differential expression of gene following drug perturbation
Measurement: gene expression by RNA-seq

Larotrectinib perturbation in MIA PaCa-2 cell line (Tahoe Therapeutics)

Increased expression (100):
VIM, WWTR1, HLA-B, CAPRIN2, FTH1, PSD3, ARHGAP5, RPS6, SCD, SERPINE1, EIF2AK2, P4HB, IGF2BP2, PDE10A, ZBTB38, HSP90AA1, RPL35A, IFIH1, GPRC5A, HMGA1, WARS1, ESYT2, MYC, OAS3, RIGI,
IFIT3, LOC102724023, HSP90AB1, VEGFC, TTC3, JUN, HOMER1, CUBN, HIVEP2, EZR, RPLP1, B2M, BIRC3, OSBPL8, SRRM2, PHLDA1, SP100, IFIT2, NR2F1, RPL36, RPL7L1, KPNB1, NPAS2, HLA-E, ZDHHC14,
TMSB10, FTL, RPS19, PTP4A2, FNDC3B, ISG15, ATP1B3, PLEKHA4, IFITM3, MAP4K4, EEF1G, AHI1, ARL4C, EEF2, RAPH1, PLOD1, RPLP2, CITED2, PLK2, RPL37A, VMP1, RPS23, PYGB, RPL31, FN1,
STAT1, IQGAP1, AREG, PTPN12, CCNL1, SGK1, HERC6, GPATCH2, RPS8, RPL37, USP36, VEGFA, TBCA, PRRC2C, P4HA1, PODXL, IFIT1, SEMA3A, ROCK2, UBE2E3, SKIL, CXCL8, RARS1, DTX3L, IFITM1

Decreased expression (100):
GBE1 RAD51B TP63 PRELID2 IMMP2L IL1RAPL1 VCL FMNL2 SBF2 ERRFI1 MT2A EXOC4 NEK10 GNGT1 SPAG9 DST USP34 PGK1 ZNF292 ITGB1 TNS3 GCNT2 SRPK2 HSPA5 ANKRD12
TAS2R14 RABGEF1 BRWD1 IGF2BP3 NPM1 DIAPH3 ZNF217 MBD5 ZMYM2 HPCAL1 RAPGEF6 LPP STRN3 SLC4A7 SRGAP1 BCKDHB ACBD6 TTC28 SPIDR FNIP1 GAPDH DENND1A DPH6 ARB2A PABPC1
ERO1A KCMF1 ANKRD11 BIRC6 CBFA2T2 SMAD3 USP9X MYOF NUCKS1 MAP3K2 ASAP1 KDM4B NF1 NSD2 AGAP1 NUP58 TRA2A BMERB1 DYM POU2F1 LRRC49 ADAM17 MNAT1 CENPF PAN3
ATP9B NCOR1 BNIP3L CCDC91 SDK1 BCAS3 RTTN TXNRD1 EFNA5 TBC1D22A KDM3A UHRF2 CEP192 PRKRIP1 ACACA TIMP2 WSB1 COG5 TRA2B AFF4 ACTN4 AP3B1 UACA PNISR EXOC6B
